MGS384 Human biceps 24h post acute exercise after 12wk resistance training male v female GSE24235
Homo sapiens, Enrichr library SysMyo Muscle Gene Sets

Study: GSE24235
Set type: genes differentially expressed in disease samples or models against controls
Resource: http://sys-myo.rhcloud.com/

Down-regulated or lower (9):
ALPK2, DHCR24, HK2, IPO4, NANOS1, OLFML3, PUDP, SOX8, XIST
